Rifabutin-1500 mg/kg in CMC-Rat-Kidney-3d
Rattus norvegicus, Enrichr library DrugMatrix

Set type: genes differentially expressed in rat or human cells and tissues after a compound
Resource: https://ntp.niehs.nih.gov/drugmatrix/

Up-regulated or higher (315):
Dusp11, Epb41l5, Eif4e, Txnip, Emc3, Nfe2l2, Id1, Pyroxd2, Xylb, Tsku, Adora3, Adam15, Pah, Rps3a, Hif1a, Ephx1, Rab11fip5, Ftcd, Tcp1, Klk1b3, Per1, Cubn, Dync1li2, Gnb1, Lamtor1,
St3gal6, Psmb3, Diaph1, Spsb1, Rbp1, Osgin1, Fhl1, Ldhb, Slc4a4, Zfp36, Cdv3l1, Furin, Psat1, Tgoln2, Flna, Herpud1, Scn1b, Ca3, Nptxr, Ppp2ca, Trappc1, Inhbe, Pacsin2, Ugdh, Hspa5,
Ctsf, Prodh1, RGD1564906, Dab2ip, Alb, Rps11, Cops4, Psma6, Stat3, Odc1, Pdzk1ip1, Dnajb9, Gpx2, Bpnt1, Tagln2, Vegfa, Slc25a33, Gstp1, Zfp354a, Lrrfip1, Eif4a1, Pbld1, Cdh1, Bex3, Eif5,
Sctr, Prpf39, Napa, Popdc2, Hp, Cr1l, Rab17, Use1, Rhoc, Glod5, Adamts1, Cipc, Fbxw5, Atp6v1a, Psme4, Cotl1, Gpnmb, Apoa2, Tmed9, Cstb, Mgp, Trappc6a, Snx5, Eif2s1, Rpl12,
Rapgef5, Ctsd, Urod, Slc6a18, Vim, Atad3a, Sars1, Aspg, Cebpd, Laptm4b, Calm3, Stt3b, Plpbp, Slc37a4, UGT1A6, Gpx3, Wbp2, Lad1, Hspbp1, Comt, Ap2m1, Cpeb4, Armcx3, Mpp1, Arid2,
Baiap2, C5h1orf210, Kctd1, Decr1, Hypk, Man2c1, Ddc, Khk, Rps10, Atp5mc1, Atp1b1, Itprid2, Atp6ap2, Clk4, Ddi2, Chtopl1, Igfbp3, Nedd4l, Nat8f3, Fgl2, Lrpap1, Cd63, Slc66a2, Fuca1, Acp2,
Apoe, Atp5mc2, Hnrnpm, Rbis, Slc7a7, Hmga2, Psmb7, Eps8, Ptcd3, Nme1, Atg12, Tsc22d1, LOC100125365, Upb1, Slc25a25, Rps6, Gdi2, Dlc1, Bsg, Nlgn2, Apoa1, Churc1, Neurl2, Arl4a, Dus1l,
Wbp1l, Mif, Nupr1, Cib1, Ammecr1l, Grpel1, Mtarc2, Ndufa5, Wdr12, Phb2, Gsta2, Timm13, Usp2, Pmpca, Trpm7, Cyb5a, Hmgn1, Ubqln1, Adamtsl4, Etnk1, Rps8, Apoc1, Mrps5, Klf9, Nr1h4,
Sptbn1, Gars1, Pigr, Cisd3, Psmc2, Tsc22d4, Kcna2, Gipc2, Pebp1, Acp5, Tns1, Sult1a1, Hprt1, Tmem50b, Pck1, Rps15, Tacr1, Pttg1ip, Slc25a45, Mgst1, Acaa2, Dpp4, Hexa, Gstt3, Rbbp7,
Nipsnap1, Manf, Amhr2, Gsta3, Thnsl2, Sgta, Dcn, Acaa1b, Cxcl10, Ezr, Klf6, Plat, Sec23b, Abcb6, Rps17, Lhpp, Ctsl, Cyp2c6, Itpa, Depp1, Tarbp2, Glmp, Tpt1, Irak1, Tmem51,
Pnpla2, Slc22a1, Tmed7, Arl1, Rpl10, Tnfrsf12a, Tfrc, Gldc, Rps20, Hadh, Cldn3, Glyatl2, Anxa1, Lamp1, Ccl20, Lypla2, Sec31a, Acadvl, Acsl1, Adh1c, Tmem252, Rin2, Sdcbp, Son, Creld2,
Wdr1, Cdhr5, Minpp1, Luc7l2, Grhpr, Gda, Lgals3, Prelid1, Psma2, Trak1, Pkp2, Cxcl11, Dram2, Vps51, Slc2a2, Acsl4, Acox1, Tgm2, Hspa8, Tuba1b, Tst, Crem, Pxmp4, Smad5, Sar1b,
Fkbp5, Fcgrt, Srsf11, Ethe1, Arhgap21, Gadd45a, Ube2b, Gnmt, Dpp7, Myh11, Tob2, Wtap, Haao, Ephx2, Rpl6

Down-regulated or lower (285):
Gclm, Crym, Tnc, Nit1, Cisd1, Sdhd, Sostdc1, Rab11b, Dctn5, H1f0, Cd74, Mcrip2, Pnp, Anapc5, Glul, Crtap, Mrpl53, Ranbp1, PTHR1, Hmgb1, Gbe1, Acy1, Sult1c2a, RGD1565157, Ak3,
Sft2d1, Smagp, Mtch2, Gk, Nap1l4, Degs1, Cox5a, Trappc2, Spon1, Mrpl9, H2az2, Uqcrc2, Cxcl12, Rpl29, Atrnl1, RT1-Da, Larp4b, Esd, Ak4, Zfp36l1, Atp5pb, Igfbp5, Lrp2, Dio1, Txn1,
Ndufb5, C18h18orf32, Psme1, Slc19a1, Hsd11b2, Mdh2, Tmem183a, Nudt4, Nedd4, Kiaa1191, Bckdhb, Rere, Tbca, Clcnka, Klhdc8a, Ptgds, Psmc4, Cmpk1, Apcs, Retsat, Col6a3, Copb2, Bnip3l, Ahcy, Ctdsp1,
Cx3cl1, Nrep, Tyrobp, Mrps35, Scoc, Rmnd5a, Tmem14c, Samm50, Kifc1, Akr1a1, Abhd14b, Coa5, Vps29, Rpl39, Lyz2, Spp2, Ei24, Msrb1, Slc3a2, Cdkn1c, Fn3k, Atp5mc3, Tmem50a, Asb8, S100a1,
Dusp7, Slc22a2, Anpep, Tmlhe, Dek, Crat, Acad8, Agxt2, Stmn1, Anxa5, Rida, Smpd1, Echs1, Tpm4, Tff3, Cdo1, Rarres2, Pcolce, Marcks, Msmo1, Lactb2, Nme2, Cnpy3, Mrps23, Hnmt,
Snapin, Ppfia4, Chpt1, Rwdd4, Galnt11, Tubb5, Skap2, Prkd3, Cltrn, Ran, Dnpep, Ndufs2, Sod1, Fbln5, LOC302085, G0s2, Snx6, Ncbp1, Gucy1b2, Fmo3, Fam120a, Adi1, Atp5mf, Ostf1, Atp5f1c,
Aadat, Cxcl16, Akr1b1, Kdelr1, Nptn, Oxa1l, Sdhb, Iah1, Aldh6a1, Hbs1l, Echdc2, Ybx1, Dcxr, Espn, Selenop, Rbm8a, Dock8, Cdc42, Pgk1, Acadl, Krt7, Eif4g2, Ccng1, Acadm, Cdip1,
Bkgd, Tagln, Micos10, Slco1a1, Bach1, LOC690109, Pdcd6ip, Cox19, Acsm2, Dstn, Ankrd13c, Lgals3bp, Ces1c, Tmpo, Slco2b1, Eci3, Cyp2e1, Umod, Gng13, Ivns1abp, Fahd1, Ip6k1, Clp1, Ccni, Mpnd,
Bckdk, Rack1, Bri3, Eef2, Slc25a3, Pole4, Timm21, Prph, Gabarap, Sypl1, Calm2, Stmp1, Me1, Nit2, Aspa, LOC100910973, Mrpl11, Tspan8, Hibadh, Gatm, Mccc1, Hsbp1, Slc7a9, Ptgr2, Isyna1,
Calb1, Mrpl18, Maf1, Nme6, Clta, Ltbp4, Cycs, Ccdc47, Tnni3, Sparc, Ldha, Pfdn5, Slc22a12, Plac8, Atp5f1a, Selenof, Kank1, Maf, Fhl2, Prlr, Rpl35a, Gclc, Usp3, Egf, Aif1,
Eef1b2, G6pc1, Ldhd, Cox7a2l, Pabir1, Slc25a30, Pdcd2, Hao2, Ninj1, Uqcrh, Cxxc5, Calml4, Ppp1r1a, Ggh, Rnf19a, Spp1, Alas2, Atp5po, Atp6v0e2, Nid2, Mrpl16, Mrfap1, Btf3, Vdac2, Fads1,
Isoc2b, Spats2, LOC103690178, Plau, Mpc1, Epcam, Septin4, Rhot1, Atp5f1d, Mrpl28
